# Gemfibrozil_HepG2/C3A

Organism: Homo sapiens
Source: Harmonizome dataset Tahoe Therapeutics Tahoe 100M Perturbation Atlas
Set type: drug perturbation
Association: gene-drug perturbation associations by differential expression of gene following drug perturbation
Measurement: gene expression by RNA-seq

Gemfibrozil perturbation in HepG2/C3A cell line (Tahoe Therapeutics)

Increased expression (100):
PLCB1, SLC38A2, EHBP1, NKD1, SAMD4A, HSP90AB1, FAM107B, DLC1, APLP2, C3, FOXP1, MAML2, FBF1, DSPP, ITGA2, CPE, CRIM1, RERE, GPC3, MAGI2, ITPR2, TNS1, MBNL2, VMP1, OSBPL10,
SVIL, GPC6, ZBTB20, PLOD2, RAD51B, MAP4K4, ROCK2, SRGAP1, PEG10, GMDS, DNAH17, PTPRM, SLC2A3, STAT1, PTCHD4, SORL1, SET, KDM4C, ANKRD1, TNS3, VEGFA, DOCK4, ATXN1, UBASH3B, NAP1L1,
CNKSR3, CP, LMCD1, SEPTIN9, AHSG, DST, ITGA1, DUSP6, RIGI, EGR1, PRAG1, PABPC1, VCL, ASXL1, PATJ, AGAP1, ACSL3, DHRS3, ASAP2, ZEB1, RALGAPA2, MALRD1, SDC2, RIN2, CUL3,
JAK1, NEDD9, MYO1E, ARHGAP9, RPS3, CSGALNACT2, JMJD1C, ADGRG6, STAT3, NCOA2, FAT1, FILIP1L, CRY1, COL27A1, GK, NSUN6, ADIPOR2, ATP1A4, PRKCA, TBC1D22A, SMAD3, CADM1, BCL2L1, WDR43, SCN9A

Decreased expression (100):
- IGF2 (insulin like growth factor 2)
- SERPINA1 (serpin family A member 1)
- MT2A (metallothionein 2A)
- GAPDH (glyceraldehyde-3-phosphate dehydrogenase)
- TIMP1 (TIMP metallopeptidase inhibitor 1)
- RPS6 (ribosomal protein S6)
- ELL2 (elongation factor for RNA polymerase II 2)
- ERRFI1 (ERBB receptor feedback inhibitor 1)
- RPLP1 (ribosomal protein lateral stalk subunit P1)
- RPL34 (ribosomal protein L34)
- APOA2 (apolipoprotein A2)
- CCL20 (C-C motif chemokine ligand 20)
- ACSL4 (acyl-CoA synthetase long chain family member 4)
- RPL11 (ribosomal protein L11)
- TPT1 (tumor protein, translationally-controlled 1)
- DTNA (dystrobrevin alpha)
- PLIN2 (perilipin 2)
- HSPA5 (heat shock protein family A (Hsp70) member 5)
- TMSB10 (thymosin beta 10)
- SPTBN1 (spectrin beta, non-erythrocytic 1)
- ERO1A (endoplasmic reticulum oxidoreductase 1 alpha)
- RPS19 (ribosomal protein S19)
- RPL23 (ribosomal protein L23)
- SBF2 (SET binding factor 2)
- BHLHE40 (basic helix-loop-helix family member e40)
- RPL35A (ribosomal protein L35a)
- SLC41A2 (solute carrier family 41 member 2)
- EPAS1 (endothelial PAS domain protein 1)
- AKAP12 (A-kinase anchoring protein 12)
- RPS21 (ribosomal protein S21)
- ZNF292 (zinc finger protein 292)
- VPS54 (VPS54 subunit of GARP complex)
- RPLP0 (ribosomal protein lateral stalk subunit P0)
- IGFBP1 (insulin like growth factor binding protein 1)
- NDRG1 (N-myc downstream regulated 1)
- RPL12 (ribosomal protein L12)
- H1-0 (H1.0 linker histone)
- RPLP2 (ribosomal protein lateral stalk subunit P2)
- APOE (apolipoprotein E)
- S100A9 (S100 calcium binding protein A9)
- PIK3C2A (phosphatidylinositol-4-phosphate 3-kinase catalytic subunit type 2 alpha)
- FNDC3B (fibronectin type III domain containing 3B)
- FTH1 (ferritin heavy chain 1)
- NIPBL (NIPBL cohesin loading factor)
- INSIG2 (insulin induced gene 2)
- LOC112694756 (uncharaterized LOC112694756)
- KRT18 (keratin 18)
- NUP58 (nucleoporin 58)
- RPL19 (ribosomal protein L19)
- FHIP1A (FHF complex subunit HOOK interacting protein 1A)
- ARHGAP5 (Rho GTPase activating protein 5)
- MLLT10 (MLLT10 histone lysine methyltransferase DOT1L cofactor)
- RPS14 (ribosomal protein S14)
- RPL27 (ribosomal protein L27)
- KDM3A (lysine demethylase 3A)
- NPAS2 (neuronal PAS domain protein 2)
- MAN1A1 (mannosidase alpha class 1A member 1)
- ZMYND8 (zinc finger MYND-type containing 8)
- SRPK1 (SRSF protein kinase 1)
- SOD2 (superoxide dismutase 2)
- NEDD4L (NEDD4 like E3 ubiquitin protein ligase)
- GOLGA4 (golgin A4)
- KMT2E (lysine methyltransferase 2E (inactive))
- FTL (ferritin light chain)
- SQSTM1 (sequestosome 1)
- PTBP3 (polypyrimidine tract binding protein 3)
- IRF2BP2 (interferon regulatory factor 2 binding protein 2)
- RPS27A (ribosomal protein S27a)
- HMGA1 (high mobility group AT-hook 1)
- ARHGAP21 (Rho GTPase activating protein 21)
- WDR45B (WD repeat domain 45B)
- RPS8 (ribosomal protein S8)
- MAP3K2 (mitogen-activated protein kinase kinase kinase 2)
- NPEPPS (aminopeptidase puromycin sensitive)
- KRT8 (keratin 8)
- APOC1 (apolipoprotein C1)
- RPS16 (ribosomal protein S16)
- KIAA1217 (KIAA1217)
- RPS5 (ribosomal protein S5)
- RPS11 (ribosomal protein S11)
- FAM162A (family with sequence similarity 162 member A)
- SERPINE1 (serpin family E member 1)
- VIM (vimentin)
- PDIA3 (protein disulfide isomerase family A member 3)
- SH3GLB1 (SH3 domain containing GRB2 like, endophilin B1)
- ABAT (4-aminobutyrate aminotransferase)
- SEPTIN2 (septin 2)
- PPP2R5C (protein phosphatase 2 regulatory subunit B'gamma)
- NAMPT (nicotinamide phosphoribosyltransferase)
- ARFGEF2 (ARF guanine nucleotide exchange factor 2)
- GLG1 (golgi glycoprotein 1)
- RPS20 (ribosomal protein S20)
- SCAF11 (SR-related CTD associated factor 11)
- ARID4B (AT-rich interaction domain 4B)
- BMPR2 (bone morphogenetic protein receptor type 2)
- RPS23 (ribosomal protein S23)
- ERC2 (ELKS/RAB6-interacting/CAST family member 2)
- RICTOR (RPTOR independent companion of MTOR complex 2)
- RUNX1 (RUNX family transcription factor 1)
- MATR3 (matrin 3)
